CPC005 MCF7 6H-cnqx disodium salt-10.0
Homo sapiens, Enrichr library LINCS L1000 Chem Pert

Set type: genes differentially expressed after treatment with a drug or compound
Resource: https://clue.io/

Up-regulated or higher (5):
- AKR1C1 (aldo-keto reductase family 1 member C1)
- CASKIN2 (CASK interacting protein 2)
- CLN3 (CLN3 lysosomal/endosomal transmembrane protein, battenin)
- AIF1 (allograft inflammatory factor 1)
- NTRK2 (neurotrophic receptor tyrosine kinase 2)

Down-regulated or lower (19):
ADAR, ADRB3, ARF6, ATP2B2, BRD3OS, CASP1, DDX31, HMOX1, HUS1, KCND3, LHX1, MARS1, MPZL1, PKLR, PPP1R12B, PTMA, RELB, SLC25A13, TRPM3
